Organism: Homo sapiens
Source: Enrichr library LINCS L1000 Chem Pert Consensus Sigs
Set type: genes differentially expressed after treatment with a drug or compound
Resource: https://maayanlab.cloud/sigcom-lincs/#/Download

Up-regulated or higher (248):
ACOT9, ACSL1, ACTG2, ADD3, ADGRG6, ADH1B, ADIRF, ADO, AKAP12, ALDH1A1, ANXA4, AOC3, AP4M1, AREG, ARG2, ARHGAP6, ARHGEF3, ATP1B3, BAD, BBX, BIRC3, BLNK, BPIFA1, BRD2, C7,
CALD1, CASP2, CAV1, CAV2, CAVIN3, CBX6, CCDC86, CCNB2, CD96, CDC42, CDKN1B, CEBPD, CES1, CETN2, CFD, CHIT1, CHPT1, CHRDL1, CIDEC, CITED1, CLIC3, CSRP1, CXCL8, CYP4B1, DCN,
DEPP1, DES, DKK1, DNAJB1, DPYD, E2F2, EDNRA, EEF1A2, EFEMP1, EFHC1, EIF5A, ELF5, F2RL1, FABP4, FAIM, FAM107A, FBLN1, FBLN5, FCMR, FHL1, FKBP5, FLT3, FMO2, FOXO1, FSD1,
FXYD6, GABRP, GBP2, GLUL, GOLGA8A, GPC3, GPER1, GPM6B, GPX3, GUCY1A1, GULP1, GYG1, HEBP2, HMGN4, HOPX, ID1, IFT57, IFT81, IGF2BP3, IGLL1, IL16, JAM2, JMJD6, KCNJ16, KRCC1,
KRT13, KRT19, LAMA2, LAMA4, LAMB1, LDHB, LIMD1, LPL, LRRC17, MAMLD1, MAOB, MARCO, MBD2, MECOM, MFAP5, MGP, MME, MMP7, MT1E, MT1F, MT1G, MT1H, MT1HL1, MT1X, MT2A,
MXRA7, MYH10, MYH11, MYOF, NAMPT, NAP1L1, NDNF, NEDD9, NFKBIA, NME5, NOL3, NOTCH2, NOTCH2NLA, NXN, OGN, OPHN1, OPN3, OXA1L, PAGE4, PCDH9, PCOLCE2, PCSK1N, PDE8B, PDK4, PEG10,
PER1, PFKFB3, PGC, PLAAT4, PLBD1, PLIN2, PLK1, PLLP, PLN, PLS3, PNMA8A, PODXL, PPL, PRELP, PROM1, PSCA, PSMB8, PUDP, PVALB, RAB29, RARRES1, RBM34, RBP4, RGCC, RGS2,
RNF128, RPL10, RRAS, SAMHD1, SCD5, SCGB1A1, SCPEP1, SDC2, SEC14L1, SEPHS1, SFRP1, SFRP4, SFTPD, SGCE, SH3TC1, SIK1, SLC11A1, SLC16A5, SLC27A3, SLC6A14, SMARCD2, SNTB2, SOD3, SPINK1, SPINK2,
SRPX, STK24, STK39, STON1, STS, TACC2, TACSTD2, TAGLN, TAX1BP3, TBC1D1, TCF21, TCIM, TGFBR2, TGM2, TIMM9, TM4SF4, TMEM100, TMEM123, TMEM204, TMEM243, TMT1A, TNNC1, TOB1, TP53I3, TPM2,
TRABD, TSC22D3, TSEN34, TSPYL2, TUBB6, TXNDC9, UPK3B, VAMP8, VCAN, VNN1, VPS35, VSIG4, WASF2, WWTR1, XPNPEP1, ZBTB16, ZBTB20, ZEB1, ZFP36L2, ZNF185, ZNF331, ZNF586, ZYX

Down-regulated or lower (248):
CXCL11, FEZ2, RPN2, HOMER3, RAPGEF2, SCGB1D2, SCD, ADAMDEC1, UFM1, S100A14, C1QB, EXPH5, HSPA8, TRIP6, IFI27, PRG2, HSPA1A, COX6A1, GSE1, CTH, CXCL14, PTPN7, EIF1AY, SQSTM1, WNT5A,
UQCRQ, PGGHG, HMGCS2, CA2, ZNF638, ETNPPL, SLC39A8, MYO1D, AKR1C3, CEACAM5, CALML5, CXCL10, PCSK6, TARP, SLC7A5, VEGFA, CXCL1, TPBG, MLC1, KCNJ2, AGT, CLCA2, AMIGO2, ARL4C, MACF1,
CD99, LYZ, DLX2, TUBB2A, KRT1, IL7, COL15A1, PLAU, IRF9, CD200, EGR3, KIFAP3, CHAC1, POPDC3, KCNN4, SLC9A6, SQLE, PLVAP, SUGCT, ENPP2, IPO13, CEMIP, UBR7, DNAJC12, CHIC2,
MAP7, GGH, FST, TAL1, ATXN1, RNASE1, NEDD4, FADS1, HMOX1, LAMP3, SERPINB2, TLE4, KCNE4, DHCR24, SERPIND1, RAB32, WDR47, LCK, IFI44L, KLK6, POU2AF1, RASGRP3, PRTN3, MMP12, SOX9,
RPS4Y1, CRK, POLD4, ODC1, ELOVL4, ITGAV, ST18, FLG, COL3A1, TBC1D31, VCAM1, MLLT11, DNAJA3, AMMECR1, TMEM176B, CDH17, CST7, PPP2CB, P2RY13, ABCG1, KRT6A, ST6GALNAC5, EPHB2, HSPA4L, PLEK,
AIF1, AMACR, PSMD10, TSPAN7, IFITM1, HIBCH, RUBCNL, TDO2, SLC7A11, MMP9, NEO1, PSD3, TOX3, ERBIN, SLC48A1, MARCKS, CEACAM6, AQP3, AADAC, NRCAM, HMGCS1, CHN2, INHBA, CX3CR1, AKAP9,
IGFBP5, PSAP, DST, TXN, SELENOP, GPR37, TGFBI, POF1B, XBP1, PKP2, AKR1C2, CD8A, SERPINE2, GALNT6, SERINC1, OLFML2B, GSTA4, TM7SF2, GCLM, CLPX, FADS2, HIVEP1, POSTN, IL1A, PPIF,
APOC1, ZNF117, TNFRSF17, LRP10, EGLN3, SLC39A14, CEACAM1, DSP, BANK1, SLCO2B1, KAT6B, EAPP, MED13, UBE2A, LMNA, SATB2, JCHAIN, LPAR1, COL1A1, LRP12, SS18L1, DLK1, XK, ARG1, KDM5D,
COMP, TFF3, SYNJ2, FMO5, SRC, AZGP1, SLC12A2, GOLM1, IGFBP2, ELP1, TNC, S100P, COL6A3, ITPRID2, BCL11B, CALML3, RAP1GAP, PLCXD1, BMP2K, ELL2, HNRNPH3, MAN2A1, ALDH8A1, LEF1, LGR5,
SLC27A2, SLC16A1, ERGIC2, FUT8, GATM, STAB1, TLR4, TNFRSF11B, SPEN, AKR1C1, RHOH, MYB, BASP1, DNAJC6, TMEM176A, ATP2A3, SCGB2A2, TLK2, DIPK1A, MINDY1, PLAT, ABCB6, P4HA1

Gene set: SKF-86002
